Organism: Homo sapiens
Source: Harmonizome dataset CMAP Signatures of Differentially Expressed Genes for Small Molecules
Set type: small molecule perturbation
Association: gene-small molecule associations by differential expression of gene following small molecule perturbation
Measurement: gene expression by microarray

Increased expression (100):
FN1 RNF5 IRF2BP1 MAOA PI4K2A NOP16 BAGE ZNF862 SPAG8 HLA-DPA1 SKIL AVL9 UPK3B FRMD8 B4GALT1 TTLL1 SHB REL TLE3 HSPB3 CALD1 MLX MTMR3 MRPS12 CR1
RBPMS VWA5A SRP72 TRIL APOE TULP3 FST ATP6V1D GPR3 MMP25 RNF39 TFF2 TGFBR3 MGAT4A MYO6 HCRTR2 BBS4 ZFAND5 KIAA0753 ZC4H2 ELAC2 SPSB3 GRIA3 P3H4 TOP3A
PMFBP1 USP29 C2CD2L PLA2G6 IAPP HERC3 MTUS1 INTS15 ARSD PSG1 FOXG1 TP53TG1 C21orf91 KIF13B CLCN5 NEBL CPED1 HNMT GATM ZC3H7B LINC00260 MAX NF1 MEP1B CDK13
MMP14 MAGEA11 SOX4 BMP7 THBS3 RAB35 KCNG1 MYOD1 ZNF93 MRNIP RABEP2 NF2 PBXIP1 FBXL7 GPR162 CFTR LIMD2 DIMT1 PDE4DIP MINDY1 LPAR3 APOH EVI5 TMEM144 IFT140

Decreased expression (98):
- ABCA11P (ATP binding cassette subfamily A member 11, pseudogene)
- ABCC4 (ATP binding cassette subfamily C member 4 (PEL blood group))
- ADGRE2 (adhesion G protein-coupled receptor E2)
- ADGRE5 (adhesion G protein-coupled receptor E5)
- ARFGAP1 (ARF GTPase activating protein 1)
- ARHGAP12 (Rho GTPase activating protein 12)
- ASPSCR1 (ASPSCR1 tether for SLC2A4, UBX domain containing)
- ATP6V0E2 (ATPase H+ transporting V0 subunit e2)
- ATP8B2 (ATPase phospholipid transporting 8B2)
- BCL2L2 (BCL2 like 2)
- C6orf47 (chromosome 6 open reading frame 47)
- CCDC6 (coiled-coil domain containing 6)
- CCZ1B (CCZ1B vacuolar protein trafficking and biogenesis associated)
- CD37 (CD37 molecule)
- CD38 (CD38 molecule)
- CDA (cytidine deaminase)
- CLN6 (CLN6 transmembrane ER protein)
- DCUN1D2 (defective in cullin neddylation 1 domain containing 2)
- DNAJC3 (DnaJ heat shock protein family (Hsp40) member C3)
- DOLPP1 (dolichyldiphosphatase 1)
- DRAM1 (DNA damage regulated autophagy modulator 1)
- DYM (dymeclin)
- FBXL6 (F-box and leucine rich repeat protein 6)
- FHIP2B (FHF complex subunit HOOK interacting protein 2B)
- FKBP14 (FKBP prolyl isomerase 14)
- FUT8 (fucosyltransferase 8)
- GNG11 (G protein subunit gamma 11)
- GPR22 (G protein-coupled receptor 22)
- GSTM2 (glutathione S-transferase mu 2)
- GSTM3 (glutathione S-transferase mu 3)
- GTF2IRD1 (GTF2I repeat domain containing 1)
- H2AC14 (H2A clustered histone 14)
- HDAC5 (histone deacetylase 5)
- HOOK2 (hook microtubule tethering protein 2)
- HS1BP3 (HCLS1 binding protein 3)
- IFT81 (intraflagellar transport 81)
- IRF2 (interferon regulatory factor 2)
- ISG15 (ISG15 ubiquitin like modifier)
- KAT2B (lysine acetyltransferase 2B)
- KCTD20 (potassium channel tetramerization domain containing 20)
- KLHL26 (kelch like family member 26)
- KPNA4 (karyopherin subunit alpha 4)
- LAIR2 (leukocyte associated immunoglobulin like receptor 2)
- LDAF1 (lipid droplet assembly factor 1)
- LILRB4 (leukocyte immunoglobulin like receptor B4)
- LMBR1L (limb development membrane protein 1 like)
- LZTFL1 (leucine zipper transcription factor like 1)
- MANBA (mannosidase beta)
- MANSC1 (MANSC domain containing 1)
- MARCKSL1 (MARCKS like 1)
- MED15 (mediator complex subunit 15)
- MED22 (mediator complex subunit 22)
- MPDU1 (mannose-P-dolichol utilization defect 1)
- MPI (mannose phosphate isomerase)
- MTMR11 (myotubularin related protein 11)
- MUM1
- NIPAL2 (NIPA like domain containing 2)
- NUS1P3 (NUS1 pseudogene 3)
- PCYOX1 (prenylcysteine oxidase 1)
- PGM3 (phosphoglucomutase 3)
- PIP4K2C (phosphatidylinositol-5-phosphate 4-kinase type 2 gamma)
- PLA2G15 (phospholipase A2 group XV)
- PLEKHO2 (pleckstrin homology domain containing O2)
- PWAR5 (Prader Willi/Angelman region RNA 5)
- QTRT1 (queuine tRNA-ribosyltransferase catalytic subunit 1)
- RARS1 (arginyl-tRNA synthetase 1)
- RHOC (ras homolog family member C)
- RIN1 (Ras and Rab interactor 1)
- RNF19A (ring finger protein 19A, RBR E3 ubiquitin protein ligase)
- RPUSD2 (RNA pseudouridine synthase domain containing 2)
- RWDD3 (RWD domain containing 3)
- S1PR4 (sphingosine-1-phosphate receptor 4)
- SENP2 (SUMO specific peptidase 2)
- SGTA (small glutamine rich tetratricopeptide repeat co-chaperone alpha)
- SLC17A5 (solute carrier family 17 member 5)
- SLC25A40 (solute carrier family 25 member 40)
- SLC7A7 (solute carrier family 7 member 7)
- SND1-IT1 (SND1 intronic transcript 1)
- SNX15 (sorting nexin 15)
- SPIDR (scaffold protein involved in DNA repair)
- SPR (sepiapterin reductase)
- SSBP3 (single stranded DNA binding protein 3)
- SYNJ2BP (synaptojanin 2 binding protein)
- TFAP4 (transcription factor AP-4)
- TLN1 (talin 1)
- TMUB2 (transmembrane and ubiquitin like domain containing 2)
- TPRA1 (transmembrane protein adipocyte associated 1)
- TRAPPC14 (trafficking protein particle complex subunit 14)
- TRIM16 (tripartite motif containing 16)
- TUBA3C (tubulin alpha 3c)
- USP32 (ubiquitin specific peptidase 32)
- UTP20 (UTP20 small subunit processome component)
- VPS11 (VPS11 core subunit of CORVET and HOPS complexes)
- XRCC3 (X-ray repair cross complementing 3)
- ZC3H12A (zinc finger CCCH-type containing 12A)
- ZNF408 (zinc finger protein 408)
- ZNF552 (zinc finger protein 552)
- ZNF813 (zinc finger protein 813)

Gene list: proglumide-2363
